Set: LJP007 MCF7 24H-quizartinib-10
Species: Homo sapiens
Database: Enrichr library LINCS L1000 Chem Pert
Set type: genes differentially expressed after treatment with a drug or compound
Resource: https://clue.io/

Up-regulated or higher (115):
WIPI1, CRISP3, PRKAG2, ACBD3, RRAGD, GADD45A, DDX21, ACTA1, MTA1, ANXA4, TTC3, CEMIP2, ETS2, F2RL1, NR4A3, MME, SAT1, TRAF5, PCK2, IGLL3P, PTP4A1, DSP, WSB1, PHLDA2, GAB2,
LGALS4, MAFF, KRT23, ZNF91, MMP12, CCNG2, DPP8, SLC7A1, KLF6, CXCL8, AQP3, RND3, CXCL9, DUSP5, NFKBIA, DRAM1, IL32, RHOQ, AREG, SGK1, ERBB2, CTSL, KLF4, SNHG32, NFIL3,
CRIM1, TSC22D1, ACVR1, PLIN2, RAP1GAP, GSTM3, NEAT1, IER5, VAT1, MT1X, ADM, SQSTM1, EFNA1, CDKN1A, CLPX, YBX3, PHLDA1, SPATA20, OLFM4, SPRY2, LCN2, SPAG9, CXCL11, H2BC4, SIK1,
IGHM, CXCL13, CD9, MMP7, MT1G, DDIT4, GPR137B, NAV2, IGKC, CD55, FOSL1, DUSP1, PLK2, S100P, CCDC92, PSAT1, GDF15, DMAC2L, MYC, KPNA4, SLC6A8, SLC16A6, TSKU, BHLHE40, DARS1,
ICAM1, LYZ, SVIL, DUSP4, IGKV1-5, CD24, GPNMB, FHL2, SDC4, STC2, CD44, ATP1B1, SLC12A2, STK39, SMAD3

Down-regulated or lower (90):
FKBP1B COBL PDPN PARP2 HMGB2 GINS2 NEK2 TMSB15A MXRA5 CSRP2 HEBP1 TNFSF10 H2AX STAB1 CHL1 GATA3 YKT6 CLU CETN2 GPM6B ABCB6 CCNB2 CDKN2C CBR1 SORL1
ADH1B COPS7A ZWINT LTF POLE2 NHERF1 TUSC3 PXMP2 C2CD5 ESR1 LMNB1 PTN GNAS DHRS2 ADA2 CD14 CDC20 TPPP3 KIF20A FEN1 RRM1 MYCBP FCER1A LOC100505650 BIRC5
GPX3 MCM5 TUBB PODXL ID2 PRKCA ANOS1 EFEMP1 SERPINA1 TPBG GPC3 TMT1A FABP4 RAD51C ITGAE ADISSP SPON1 CX3CR1 DPT NPY PDLIM1 AP2S1 FABP7 GRWD1 RFC2
TCN1 NME5 CDK1 IGFBP2 PNMA8A CXCL12 GJA1 DPYD VCAN SKP2 PDGFRA PCNA SCNN1A STMN1 PRDX2
